Organism: Homo sapiens
Source: Enrichr library LINCS L1000 Chem Pert
Set type: genes differentially expressed after treatment with a drug or compound
Resource: https://clue.io/

Up-regulated or higher (77):
GFUS, CES1, SULT1A1, MXRA5, AKR1C3, INPP1, LMO3, PHGDH, CHMP1B, ATF3, DDB2, ALDH3B1, PCK2, SURF1, SQSTM1, NIPSNAP1, SPON1, GREM1, GAA, TP53TG1, TM9SF3, SLC7A11, OLFM1, ZMAT3, NPDC1,
NEAT1, TST, EIF4B, RPL36, SLC67A1, RHOV, DUSP4, CHGB, TSPAN8, TPP1, BTG2, FDXR, BEX3, SST, CCNG1, CES2, MVP, CHN1, SESN1, TP53, CDH17, CDKN1A, HACD1, CLCN3, ARFIP2,
ITGA3, IMPDH2, CAMLG, DDIT3, OGA, MSLN, PYCR1, LETMD1, SNHG32, ADIRF, LGALS4, ANXA4, OXA1L, NUPR1, R3HDM2, TSPAN31, DNAJC6, CDK5RAP3, HTRA2, HMOX1, RPL31, GSS, GOLGA8B, HIGD2A, SCAND1,
FHL2, PGLS

Down-regulated or lower (104):
- ADI1 (acireductone dioxygenase 1)
- ALDH1A3 (aldehyde dehydrogenase 1 family member A3)
- ANK3 (ankyrin 3)
- ANP32E (acidic nuclear phosphoprotein 32 family member E)
- APOBEC3B (apolipoprotein B mRNA editing enzyme catalytic subunit 3B)
- AUTS2 (activator of transcription and developmental regulator AUTS2)
- BIRC5 (baculoviral IAP repeat containing 5)
- C2CD5 (C2 calcium dependent domain containing 5)
- CALML5 (calmodulin like 5)
- CAPZB (capping actin protein of muscle Z-line subunit beta)
- CCN1 (cellular communication network factor 1)
- CCNB2 (cyclin B2)
- CCNE2 (cyclin E2)
- CD24 (CD24 molecule)
- CDC42 (cell division cycle 42)
- CDC6 (cell division cycle 6)
- CEACAM1 (CEA cell adhesion molecule 1)
- CITED2 (Cbp/p300 interacting transactivator with ED-rich tail 2)
- CLPX (caseinolytic mitochondrial matrix peptidase chaperone subunit X)
- CPM (carboxypeptidase M)
- CRCT1 (cysteine rich C-terminal 1)
- CSRP2 (cysteine and glycine rich protein 2)
- CTSH (cathepsin H)
- DCK (deoxycytidine kinase)
- DDX3Y (DEAD-box helicase 3 Y-linked)
- DEFB1 (defensin beta 1)
- DEK (DEK proto-oncogene)
- DLGAP5 (DLG associated protein 5)
- EFEMP1 (EGF-like fibulin extracellular matrix protein 1)
- EGFR (epidermal growth factor receptor)
- ENPP2 (ectonucleotide pyrophosphatase/phosphodiesterase 2)
- FABP5 (fatty acid binding protein 5)
- FABP7 (fatty acid binding protein 7)
- FGF13 (fibroblast growth factor 13)
- FLG (filaggrin)
- FSCN1 (fascin actin-bundling protein 1)
- FST (follistatin)
- FSTL1 (follistatin like 1)
- GABRP (gamma-aminobutyric acid type A receptor subunit pi)
- GGH (gamma-glutamyl hydrolase)
- GINS2 (GINS complex subunit 2)
- GPX3 (glutathione peroxidase 3)
- GRWD1 (glutamate rich WD repeat containing 1)
- H2BC8 (H2B clustered histone 8)
- HPRT1 (hypoxanthine phosphoribosyltransferase 1)
- ID3 (inhibitor of DNA binding 3)
- IFITM3 (interferon induced transmembrane protein 3)
- IGHM (immunoglobulin heavy constant mu)
- IVL (involucrin)
- KIF20A (kinesin family member 20A)
- KIT (KIT proto-oncogene, receptor tyrosine kinase)
- KLK5 (kallikrein related peptidase 5)
- KRT23 (keratin 23)
- KRT5 (keratin 5)
- KRT6B (keratin 6B)
- LMNB1 (lamin B1)
- LRRC17 (leucine rich repeat containing 17)
- LTF (lactotransferrin)
- LYPD3 (LY6/PLAUR domain containing 3)
- MCM5 (minichromosome maintenance complex component 5)
- MCM6 (minichromosome maintenance complex component 6)
- MFAP2 (microfibril associated protein 2)
- MGAM (maltase-glucoamylase)
- MLLT11 (MLLT11 transcription factor 7 cofactor)
- MT1F (metallothionein 1F)
- MYBPC1 (myosin binding protein C1)
- NAV3 (neuron navigator 3)
- NID1 (nidogen 1)
- NREP (neuronal regeneration related protein)
- NT5DC2 (5'-nucleotidase domain containing 2)
- PHTF2 (putative homeodomain transcription factor 2)
- PLAGL1 (PLAG1 like zinc finger 1)
- PLBD1 (phospholipase B domain containing 1)
- PLK2 (polo like kinase 2)
- POLE2 (DNA polymerase epsilon 2, accessory subunit)
- PROM1 (prominin 1)
- S100A7 (S100 calcium binding protein A7)
- S100A9 (S100 calcium binding protein A9)
- SCGB2A1 (secretoglobin family 2A member 1)
- SERPINA3 (serpin family A member 3)
- SERPINB2 (serpin family B member 2)
- SERPINH1 (serpin family H member 1)
- SFRP1 (secreted frizzled related protein 1)
- SGCE (sarcoglycan epsilon)
- SMC4 (structural maintenance of chromosomes 4)
- SNRPB (small nuclear ribonucleoprotein polypeptides B and B1)
- SORL1 (sortilin related receptor 1)
- SPRR1A (small proline rich protein 1A)
- SPRR1B (small proline rich protein 1B)
- SRSF10 (serine and arginine rich splicing factor 10)
- STMN1 (stathmin 1)
- TCF4 (transcription factor 4)
- TCL1A (TCL1 family AKT coactivator A)
- TGFBI (transforming growth factor beta induced)
- TMX1 (thioredoxin related transmembrane protein 1)
- TOP2A (DNA topoisomerase II alpha)
- TPM1 (tropomyosin 1)
- TPM4 (tropomyosin 4)
- TUBB (tubulin beta class I)
- TUBB3 (tubulin beta 3 class III)
- TUBB4B (tubulin beta 4B class IVb)
- UGCG (UDP-glucose ceramide glucosyltransferase)
- VDAC1 (voltage dependent anion channel 1)
- WWTR1 (WW domain containing transcription regulator 1)

Gene set: LJP009 A375 24H-SYK-inhibitor-10
